Gene list: CPC009 A549 24H-BRD-K77547920-10.0
Species: Homo sapiens
Database: Enrichr library LINCS L1000 Chem Pert
Set type: genes differentially expressed after treatment with a drug or compound
Resource: https://clue.io/

Up-regulated or higher (77):
- ABCA5 (ATP binding cassette subfamily A member 5)
- ABCA6 (ATP binding cassette subfamily A member 6)
- ABI2 (abl interactor 2)
- ADAM12 (ADAM metallopeptidase domain 12)
- ADRA1A (adrenoceptor alpha 1A)
- AGL (amylo-alpha-1,6-glucosidase and 4-alpha-glucanotransferase)
- ALG8 (ALG8 alpha-1,3-glucosyltransferase)
- AMDHD2 (amidohydrolase domain containing 2)
- APEH (acylaminoacyl-peptide hydrolase)
- ARF6 (ARF GTPase 6)
- ARHGAP19 (Rho GTPase activating protein 19)
- ARHGDIA (Rho GDP dissociation inhibitor alpha)
- ATP6V1D (ATPase H+ transporting V1 subunit D)
- ATP6V1E1 (ATPase H+ transporting V1 subunit E1)
- BDH2 (3-hydroxybutyrate dehydrogenase 2)
- BIRC5 (baculoviral IAP repeat containing 5)
- C10orf95 (chromosome 10 open reading frame 95)
- CARD8 (caspase recruitment domain family member 8)
- CASP1 (caspase 1)
- CCN2 (cellular communication network factor 2)
- CDC40 (cell division cycle 40)
- CEP68 (centrosomal protein 68)
- CETN3 (centrin 3)
- CHCHD7 (coiled-coil-helix-coiled-coil-helix domain containing 7)
- CLU (clusterin)
- COL14A1 (collagen type XIV alpha 1 chain)
- COL19A1 (collagen type XIX alpha 1 chain)
- CYP2E1 (cytochrome P450 family 2 subfamily E member 1)
- DLD (dihydrolipoamide dehydrogenase)
- DNAI2 (dynein axonemal intermediate chain 2)
- ENSA (endosulfine alpha)
- ENTPD4 (ectonucleoside triphosphate diphosphohydrolase 4)
- EPHA3 (EPH receptor A3)
- FAM149B1 (family with sequence similarity 149 member B1)
- FGF8 (fibroblast growth factor 8)
- FKBP1A (FKBP prolyl isomerase 1A)
- FOXC2 (forkhead box C2)
- GNL3L (G protein nucleolar 3 like)
- GPATCH1 (G-patch domain containing 1)
- HEBP1 (heme binding protein 1)
- HEMK1 (HemK methyltransferase 1, mitochondrial release factors N(5)-glutamine)
- HLTF (helicase like transcription factor)
- HOMER2 (homer scaffold protein 2)
- HTR3A (5-hydroxytryptamine receptor 3A)
- HTR5A (5-hydroxytryptamine receptor 5A)
- HUS1 (HUS1 checkpoint clamp component)
- IDS (iduronate 2-sulfatase)
- IGLV6-57 (immunoglobulin lambda variable 6-57)
- IL16 (interleukin 16)
- ILK (integrin linked kinase)
- IMPG1 (interphotoreceptor matrix proteoglycan 1)
- ITGA4 (integrin subunit alpha 4)
- KBTBD11 (kelch repeat and BTB domain containing 11)
- KCNMA1 (potassium calcium-activated channel subfamily M alpha 1)
- KCNN2 (potassium calcium-activated channel subfamily N member 2)
- KIAA0753 (KIAA0753)
- LCN2 (lipocalin 2)
- LMO4 (LIM domain only 4)
- MIA2 (MIA SH3 domain ER export factor 2)
- NDUFS3 (NADH:ubiquinone oxidoreductase core subunit S3)
- NPRL3 (NPR3 like, GATOR1 complex subunit)
- NRXN2 (neurexin 2)
- NXT1 (nuclear transport factor 2 like export factor 1)
- OGT (O-linked N-acetylglucosamine (GlcNAc) transferase)
- P2RY2 (purinergic receptor P2Y2)
- POU4F2 (POU class 4 homeobox 2)
- PRMT2IP (PRMT2 interacting protein)
- PTK2B (protein tyrosine kinase 2 beta)
- RAB15 (RAB15, member RAS oncogene family)
- SH3BP5 (SH3 domain binding protein 5)
- TBC1D1 (TBC1 domain family member 1)
- TG (thyroglobulin)
- TRAP1 (TNF receptor associated protein 1)
- UMPS (uridine monophosphate synthetase)
- VIPAS39 (VPS33B interacting protein, apical-basolateral polarity regulator, spe-39 homolog)
- XRCC4 (X-ray repair cross complementing 4)
- ZNF287 (zinc finger protein 287)

Down-regulated or lower (144):
IGHA1, RXYLT1, RRN3, APPBP2, GRM1, ZNF132, C6orf62, NALF2, CHL1, CRISP3, SMIM7, COPS8, AKT1, WASF3, ABCG1, TMCO1, ALDH6A1, FBRS, BBLN, EFHD1, BMAL1, HK1, EPM2A, ATP6V0E2, OGFOD3,
APOOL, ATXN2L, FLOT1, VAT1, GFI1B, ARL3, DSCR4, CYB5B, ARHGEF17, B3GALT1, CCL5, ALDOA, AKAP13, ADCY1, BAHD1, CDKN2D, GJD2, BIN1, DNPH1, ACTB, CD47, PSME3IP1, EMC9, CASP3, ANK2,
CAPN10, BTN2A1, BECN1, ADI1, KHDC4, TP53BP1, LSR, FUBP1, EHMT1, DYRK2, FRZB, PSME2, DPYD, ANKHD1, GNAS, CLDN11, ANKRD12, ARRB2, PRB1, GYG2, MMP1, TMEM97, GART, DRD1, EPS8,
ABCC6, SATB1, CDC27, CASKIN2, UFM1, CD1B, ADGRB1, PRKAR1B, ARTN, ADGRB3, CHD8, ACAT2, CRB1, FEZ2, DYNLL1, ABCA1, CHD7, CLN3, C14orf93, CD93, BZW1, APOE, EP300, FST, ALDH9A1,
FMO2, MIF, CLCN6, ADAM5, AKTIP, CSGALNACT2, C2CD2, ATP6V0C, CHERP, TPD52L2, ALOXE3, DUSP2, ZNF10, ACVR1, DAAM2, ERG, CDH9, ATP2A2, INPP1, ELK4, SMC4, MISP, ACOX1, CD81, DBP,
BEND5, PPIG, PGM1, TMEM258, CAMLG, DEGS1, CDK1, COPE, LAMA3, REX1BD, AOAH, SKIC2, MAPKBP1, CSNK1G1, HCG4, ASB1, CLEC1B, IL1B, DSP
